Set: Ipatasertib_NCI-H2347
Species: Homo sapiens
Database: Harmonizome dataset Tahoe Therapeutics Tahoe 100M Perturbation Atlas
Description: Ipatasertib perturbation in NCI-H2347 cell line (Tahoe Therapeutics)
Set type: drug perturbation
Association: gene-drug perturbation associations by differential expression of gene following drug perturbation
Measurement: gene expression by RNA-seq

Increased expression (100):
- GAPDH (glyceraldehyde-3-phosphate dehydrogenase)
- NDRG1 (N-myc downstream regulated 1)
- FTL (ferritin light chain)
- PABPC1 (poly(A) binding protein cytoplasmic 1)
- HMGA1 (high mobility group AT-hook 1)
- MBNL1 (muscleblind like splicing regulator 1)
- CTNNB1 (catenin beta 1)
- MAL2 (mal, T cell differentiation protein 2)
- ERBIN (erbb2 interacting protein)
- RBM25 (RNA binding motif protein 25)
- AKAP13 (A-kinase anchoring protein 13)
- TSC22D2 (TSC22 domain family member 2)
- NR3C1 (nuclear receptor subfamily 3 group C member 1)
- ALCAM (activated leukocyte cell adhesion molecule)
- TBL1XR1 (TBL1X/Y related 1)
- ANKRD28 (ankyrin repeat domain 28)
- RUNX1 (RUNX family transcription factor 1)
- ITGA2 (integrin subunit alpha 2)
- MACC1 (MET transcriptional regulator MACC1)
- ANXA5 (annexin A5)
- ARRDC3 (arrestin domain containing 3)
- TXNRD1 (thioredoxin reductase 1)
- TXNIP (thioredoxin interacting protein)
- FHIT (fragile histidine triad diadenosine triphosphatase)
- SGMS2 (sphingomyelin synthase 2)
- ZNF292 (zinc finger protein 292)
- RAB7A (RAB7A, member RAS oncogene family)
- RPL5 (ribosomal protein L5)
- SETD5 (SET domain containing 5)
- FHIP1A (FHF complex subunit HOOK interacting protein 1A)
- PCBP2 (poly(rC) binding protein 2)
- CALM2 (calmodulin 2)
- HIF1A (hypoxia inducible factor 1 subunit alpha)
- TACSTD2 (tumor associated calcium signal transducer 2)
- TJP1 (tight junction protein 1)
- RNF145 (ring finger protein 145)
- RPS12 (ribosomal protein S12)
- ANKRD17 (ankyrin repeat domain 17)
- EPS8 (EGFR pathway substrate 8, signaling adaptor)
- GRAMD2B (GRAM domain containing 2B)
- AKAP9 (A-kinase anchoring protein 9)
- CNKSR3 (CNKSR family member 3)
- CNBP (CCHC-type zinc finger nucleic acid binding protein)
- ANXA2 (annexin A2)
- PTPN14 (protein tyrosine phosphatase non-receptor type 14)
- SCFD1 (sec1 family domain containing 1)
- RPLP0 (ribosomal protein lateral stalk subunit P0)
- PPP2R2A (protein phosphatase 2 regulatory subunit Balpha)
- TBC1D5 (TBC1 domain family member 5)
- DLC1 (DLC1 Rho GTPase activating protein)
- ERO1A (endoplasmic reticulum oxidoreductase 1 alpha)
- ZSWIM6 (zinc finger SWIM-type containing 6)
- HSPA8 (heat shock protein family A (Hsp70) member 8)
- RNF19A (ring finger protein 19A, RBR E3 ubiquitin protein ligase)
- FBXL17 (F-box and leucine rich repeat protein 17)
- PTK2 (protein tyrosine kinase 2)
- SNX9 (sorting nexin 9)
- YAP1 (Yes1 associated transcriptional regulator)
- BCL2L1 (BCL2 like 1)
- MYO10 (myosin X)
- TGFBR2 (transforming growth factor beta receptor 2)
- NCEH1 (neutral cholesterol ester hydrolase 1)
- ITGA3 (integrin subunit alpha 3)
- DSTN (destrin, actin depolymerizing factor)
- RYBP (RING1 and YY1 binding protein)
- RPL30 (ribosomal protein L30)
- PCDH7 (protocadherin 7)
- PHC3 (polyhomeotic homolog 3)
- PLEKHA5 (pleckstrin homology domain containing A5)
- IMMP2L (inner mitochondrial membrane peptidase subunit 2)
- BPTF (bromodomain PHD finger transcription factor)
- ST14 (ST14 transmembrane serine protease matriptase)
- ZNF148 (zinc finger protein 148)
- SIPA1L1 (signal induced proliferation associated 1 like 1)
- PPARG (peroxisome proliferator activated receptor gamma)
- STK24 (serine/threonine kinase 24)
- MATR3 (matrin 3)
- SYNGAP1 (synaptic Ras GTPase activating protein 1)
- IL6ST (interleukin 6 cytokine family signal transducer)
- KHDRBS1 (KH RNA binding domain containing, signal transduction associated 1)
- PUM2 (pumilio RNA binding family member 2)
- VGLL3 (vestigial like family member 3)
- RICTOR (RPTOR independent companion of MTOR complex 2)
- KDM6A (lysine demethylase 6A)
- LRBA (LPS responsive beige-like anchor protein)
- GPHN (gephyrin)
- SPRED2 (sprouty related EVH1 domain containing 2)
- TJP2 (tight junction protein 2)
- PPP1R12A (protein phosphatase 1 regulatory subunit 12A)
- RPS2 (ribosomal protein S2)
- RBMS2 (RNA binding motif single stranded interacting protein 2)
- EDIL3 (EGF like and discoidin domains 3)
- CREB3L2 (cAMP responsive element binding protein 3 like 2)
- FOXJ3 (forkhead box J3)
- EIF3H (eukaryotic translation initiation factor 3 subunit H)
- ASPH (aspartate beta-hydroxylase)
- ASAP1 (ArfGAP with SH3 domain, ankyrin repeat and PH domain 1)
- SLC7A11 (solute carrier family 7 member 11)
- EPRS1 (glutamyl-prolyl-tRNA synthetase 1)
- NIPBL (NIPBL cohesin loading factor)

Decreased expression (100):
HSP90B1, PTMA, HSPA5, FN1, TMSB10, ACTG1, CANX, LAMB3, FBXO32, AHNAK, PARP14, GRB10, TMSB4X, ISG15, TRIO, LAMC2, SAMD4A, EXT1, IGFBP3, SOX4, IFIH1, STAT1, NPM1, SH3KBP1, RNF213,
IFI6, IFI16, F3, SQSTM1, LMO7, MX1, TPM4, PGK1, LIMCH1, DDX60L, COXFA4L3, EIF1, PLEC, ABTB2, MSI2, CALR, G0S2, MYH9, H1-0, OAS3, EIF2AK2, ADAR, SP100, DDX60, HLA-E,
RAI14, IFIT3, MBOAT2, PDIA4, RIGI, TPT1, KRT7, LPP, HLA-B, HLA-A, P4HA1, MAP1B, HERC5, PLSCR1, RPS19, CD2AP, HDLBP, FNDC3B, KRT18, MX2, HMGB2, KDM5B, S100A6, DUSP10, GNAS,
BASP1, RBPJ, CAB39, ARF1, CXCL8, RPL34, SLC5A3, RPL32, FGD6, STK17A, HNRNPH1, LMNA, SLC38A1, S100A10, MYO1E, MDM2, KDM3A, MAP3K13, MAP4K4, RPLP1, ARHGAP20, PLAU, DYNC1H1, MAP4, ENO2
